Organism: Homo sapiens
Source: Harmonizome dataset Tahoe Therapeutics Tahoe 100M Perturbation Atlas
Set type: drug perturbation
Association: gene-drug perturbation associations by differential expression of gene following drug perturbation
Measurement: gene expression by RNA-seq

Increased expression (100):
- FGFR2 (fibroblast growth factor receptor 2)
- TPT1 (tumor protein, translationally-controlled 1)
- SPTBN1 (spectrin beta, non-erythrocytic 1)
- EIF1 (eukaryotic translation initiation factor 1)
- LMO7 (LIM domain 7)
- TMC5 (transmembrane channel like 5)
- HSPA5 (heat shock protein family A (Hsp70) member 5)
- DSPP (dentin sialophosphoprotein)
- GAPDH (glyceraldehyde-3-phosphate dehydrogenase)
- ITGA2 (integrin subunit alpha 2)
- GFPT1 (glutamine--fructose-6-phosphate transaminase 1)
- CEACAM5 (CEA cell adhesion molecule 5)
- HSP90B1 (heat shock protein 90 beta family member 1)
- EIF4A2 (eukaryotic translation initiation factor 4A2)
- RPS6 (ribosomal protein S6)
- GULP1 (GULP PTB domain containing engulfment adaptor 1)
- FTL (ferritin light chain)
- NFAT5 (nuclear factor of activated T cells 5)
- ARL6IP1 (ARL6 interacting reticulophagy regulator 1)
- RPS2 (ribosomal protein S2)
- PDIA3 (protein disulfide isomerase family A member 3)
- HSP90AB1 (heat shock protein 90 alpha family class B member 1)
- SNX9 (sorting nexin 9)
- TNFRSF21 (TNF receptor superfamily member 21)
- MYOF (myoferlin)
- BPTF (bromodomain PHD finger transcription factor)
- SEC31A (SEC31 homolog A, COPII component)
- SQSTM1 (sequestosome 1)
- ANXA2 (annexin A2)
- TAX1BP1 (Tax1 binding protein 1)
- ANXA1 (annexin A1)
- GCLC (glutamate-cysteine ligase catalytic subunit)
- SEC61A1 (SEC61 translocon subunit alpha 1)
- KLHL24 (kelch like family member 24)
- HLA-E (major histocompatibility complex, class I, E)
- TRAM1 (translocation associated membrane protein 1)
- RPS25 (ribosomal protein S25)
- RMND5A (required for meiotic nuclear division 5 homolog A)
- UBC (ubiquitin C)
- MBNL2 (muscleblind like splicing regulator 2)
- TMF1 (TATA element modulatory factor 1)
- DNAJC3 (DnaJ heat shock protein family (Hsp40) member C3)
- ZKSCAN1 (zinc finger with KRAB and SCAN domains 1)
- UBE2H (ubiquitin conjugating enzyme E2 H)
- RPS8 (ribosomal protein S8)
- TXNIP (thioredoxin interacting protein)
- DSG2 (desmoglein 2)
- EEF2 (eukaryotic translation elongation factor 2)
- MED13 (mediator complex subunit 13)
- TXNRD1 (thioredoxin reductase 1)
- RPL4 (ribosomal protein L4)
- HKDC1 (hexokinase domain containing 1)
- RSL1D1 (ribosomal L1 domain containing 1)
- AHNAK (AHNAK nucleoprotein)
- RPL39 (ribosomal protein L39)
- MACC1 (MET transcriptional regulator MACC1)
- RPL7 (ribosomal protein L7)
- ARHGAP5 (Rho GTPase activating protein 5)
- DST (dystonin)
- HSPA8 (heat shock protein family A (Hsp70) member 8)
- LIPH (lipase H)
- GOLGA4 (golgin A4)
- RAB7A (RAB7A, member RAS oncogene family)
- MKI67 (marker of proliferation Ki-67)
- CLTC (clathrin heavy chain)
- MAP1LC3B (microtubule associated protein 1 light chain 3 beta)
- UBE4A (ubiquitination factor E4A)
- SLK (STE20 like kinase)
- EPS8 (EGFR pathway substrate 8, signaling adaptor)
- ERRFI1 (ERBB receptor feedback inhibitor 1)
- FNIP1 (folliculin interacting protein 1)
- CANX (calnexin)
- SLMAP (sarcolemma associated protein)
- PPP1R15A (protein phosphatase 1 regulatory subunit 15A)
- ATF4 (activating transcription factor 4)
- RTN3 (reticulon 3)
- RAB10 (RAB10, member RAS oncogene family)
- LURAP1L (leucine rich adaptor protein 1 like)
- SLC7A11 (solute carrier family 7 member 11)
- SET (SET nuclear proto-oncogene)
- SFTPA2 (surfactant protein A2)
- NPM1 (nucleophosmin 1)
- NFE2L1 (NFE2 like bZIP transcription factor 1)
- SLC25A36 (solute carrier family 25 member 36)
- MYO6 (myosin VI)
- OCLN (occludin)
- TMED2 (transmembrane p24 trafficking protein 2)
- GPATCH8 (G-patch domain containing 8)
- TNRC6B (trinucleotide repeat containing adaptor 6B)
- KDM3A (lysine demethylase 3A)
- RESF1 (retroelement silencing factor 1)
- NPEPPS (aminopeptidase puromycin sensitive)
- PARP4 (poly(ADP-ribose) polymerase family member 4)
- ATP1B1 (ATPase Na+/K+ transporting subunit beta 1)
- RAB1A (RAB1A, member RAS oncogene family)
- EPCAM (epithelial cell adhesion molecule)
- TUBB4B (tubulin beta 4B class IVb)
- KIF5B (kinesin family member 5B)
- ARFGEF2 (ARF guanine nucleotide exchange factor 2)
- YWHAE (tyrosine 3-monooxygenase/tryptophan 5-monooxygenase activation protein epsilon)

Decreased expression (100):
NPSR1, GMDS, TMSB10, MAML2, CEMIP, FLNB, HSP90AA1, SCD, HSD17B12, TNIK, RPS19, VEGFA, ANO1, KRT8, ITGB4, COBL, EZR, AGAP1, DLG1, ATF7IP2, ATXN1, SAMD12, NDRG1, FAT1, TRPS1,
MECOM, RAD51B, ACACA, INSIG1, POTEF, PFN1, SLC2A1, KLHL29, AUTS2, ACTN4, CTNNB1, POLA1, EHBP1, CD46, S100A10, CDK6, NCOR2, PRKCA, HMGCS1, LMNA, FASN, PKM, GRB10, S100A11, CLDN4,
MSI2, DDX5, INTS6, RPL35A, LAMA5, P4HB, EXOC4, IARS1, KRT7, ARHGAP6, TRAK1, TTYH3, DENND1A, HNRNPA2B1, CMIP, EGR1, NEDD9, PRDM16, GSTP1, PTPRN2, PRELID2, PCBP2, ETNK1, MUC1, PCSK5,
WARS1, SLCO1B3-SLCO1B7, S100A6, CNKSR3, CCNL1, SREBF2, KRT18, IFI27, MTHFD1L, PPDPF, KDM4C, CLDN7, SRRM2, NFIA, ARHGAP26, FDFT1, COXFA4, LOC112694756, EPB41L1, ANKRD11, LDLRAD4, TFRC, TRIO, IMMP2L, SEC61G

Set: 9-ING-41_KATO III
9-ING-41 perturbation in KATO III cell line (Tahoe Therapeutics)
